Dysf Deficiency mouse GSE2629 sample 870
Mus musculus, Enrichr library Gene Perturbations from GEO

Study: GSE2629
Set type: genes differentially expressed after knockdown, knockout, mutation or overexpression of the named gene
Resource: http://www.ncbi.nlm.nih.gov/geo/

Up-regulated or higher (337):
Acaa2, Acp5, Actb, Actc1, Actg1, Actg2, Actn3, Actr3, Acyp2, Adam5, Adh7, Adipoq, Ak1, Akr1a1, Alas2, Anapc5, Angptl2, Ank1, Anxa1, Anxa2, Anxa3, Anxa5, Ap1s1, Apoe, App,
Arf1, Arf4, Arhgdia, Arhgdib, Arl2bp, Arl6ip1, Atp5c1-ps, Atp5if1, Atp6v0c, B2m, Basp1, Bglap2, Bgn, Bnip3l, Bpgm, Bsg, Btg2, C1qa, C1qb, C1qc, Ca2, Ca3, Calm1, Calm2, Calu,
Camp, Capzb, Cavin3, Cbfb, Ccl9, Cd74, Cd99, Cdc42, Cebpd, Cfd, Cfl1, Chchd10, Chchd3, Cib2, Cilp2, Ckb, Cnn3, Col1a1, Col1a2, Col3a1, Col5a1, Col5a2, Col6a1, Col6a2, Col6a3,
Cox6a1, Cox6a2, Cox7c, Crip1, Crtap, Cst3, Ctnnb1, Ctsk, Ctss, Dbi, Dcn, Ddah2, Ddit4, Dhrs1, Dnaja1, Dpt, Dusp1, Dusp2, Dynll1, Ech1, Eef1a1, Eef1a2, Eif3k, Eif4a2, Elob,
Emp1, Epn1, Errfi1, Fbn1, Fkbp1a, Fkbp4, Fkbp8, Fkbp9, Fmod, Fn1, Fndc1, Fos, Fscn1, Fstl1, Fth1, Ftl1-ps2, Fxyd1, Gabarap, Gas1, Gcdh, Ghitm, Gja1, Gltp, Gnai2, Gng5,
Gpd1, Grcc10, Gsn, Gstm1, H19, H2-Aa, H2-D1, H2-Eb1, H2-K1, H2-K2, H2-Q7, H2ac6, H2az1, H3f3b, Hba-a1, Hba-ps3, Hbb-b1, Hbb-b2, Hdgf, Hgs, Hint1, Hmgn1, Hmgn2-ps1, Hspa8, Htra1,
Dap, Ifi27, Ifitm3, Igf2, Igfbp6, Igsf10, Il11ra3, Islr, Itm2b, Bri3, Jund, Kcne5, Kdelr3, Mpp1, Laptm4a, Laptm4b, Lgals1, Ltbp4, Lum, Ly6a, Ly6c1, Ly6e, Lyz2, Marcks, Mat2a,
Mbd3, Mcrip1, Med27, Meg3, Micos10, Mir686, Mkrn1, Mlf2, Mmp13, Mprip, Mrpl18, Mrpl23, Mt3, Myadm, Myl2, Ncbp2as2, Ndn, Ndufa7, Ndufc1, Ndufs3, Ndufv1, Npc2, Nr4a1, Nrep, Nupr1,
Nutf2, Oaz1-ps, Ogn, Pabpc1, Pcid2, Pcolce, Pgm2, Phkg1, Phpt1, Pigt, Pip4k2c, Plac9, Pnp, Polr2l, Polr2m, Postn, Ppia, Ppic, Ppp2r5a, Ptma, Ptms, Pxmp2, Qdpr, Rabac1, Rac1,
Rack1, Ramp1, Rarres2, Reep5, Rgs5, Rhob, Rin2, Rnf11, Rnf141, Rnf167, Rpl13, Rpl27a-ps4, Rpl3, Rpl37a, Rpl41, Rpl6, Rpl7a, Rpl8, Rplp0, Rps11, Rps16-ps2, Rps17, Rps23, Rps26, Rps3,
Rps3a1, Rps4x, Rps5, Rpsa-ps10, Rrbp1, Rsrp1, Rtn2, Rtn4, S100a11, S100a4, S100a6, S100a8, S100a9, Sar1a, Scn1b, Scx, Sdhc, Sec61a1, Selenof, Septin7, Serp1, Serpinf1, Serping1, Serpinh1, Sfrp2,
Sfrp4, Sgk1, Spp1, Sh3bgr, Sh3bgrl, Slc25a25, Slc25a39, Slc37a4, Snca, Snrp1c-ps2, Snrpb, Snu13, Snx3, Snx6, Sparc, Spop, Sprr1b, Srpra, Srsf2, Suclg2, Sumo3, Surf4, Syngr2, Sypl2, Tagln2,
Tent5c, Tff1, Tfrc, Timm17b, Tmed3, Tmem119, Tmem176b, Tmem70, Tmod3, Tmsb10, Tmsb4x, Tomm7, Tpi1, Tpm4, Tra2b, Tradd, Tram1, Trim27, Trim28, Tspo, Tuba1a, Tuba1b, Tuba1c, Tubb5, U2af2,
Ube2b, Ube2l6, Ubl5, Ugdh, Uqcc1, Uqcr11, Vamp5, Vkorc1, Wbp1, Ywhaq, Ywhaz, Zc3h3

Down-regulated or lower (263):
Abcd3, Aco2, Acot13, Acot9, Acta1, Agl, Agt, Ahnak, Aimp2, Aldoa, Amot, Ank, Ank3, Ankrd1, Ankrd2, Anxa11, Ap4s1, Apobec2, Arfgap2, Arl6ip5, Art1, Art3, Atl2, Atp1a2, Atp2a1,
Atp5f1a, Atp5f1c, Atp5f1e, Atp5mj, Atp5pf, Bag3, BC004004, Bpnt2, Ca14, Cab39, Cacna1s, Cacng1, Cav3, Cct7, Cd24a, Cd59a, Cd63, Ckm, Ckmt2, Cnbp, Cog6, Col4a1, Coq10a, Cox17, Cox5b,
Cox6c, Cox7b, Cox8b, Cryab, Cs, Csnk1a1, Csrp3, Ctsd, Ctsf, Cul3, Cystm1, Dcun1d5, Dlst, Dscaml1, Dym, Echs1, Eci1, Eif3j1, Eno3, Etfa, Fabp3, Fem1a, Fh1, Fhl1, Fkbp5,
G0s2, Gapdh, Gbe1, Glrx3, Cycs, Gm10221, Gm15772, Gm6570, Gpc1, Gpi1, Gtf2f2, Gys1, H2-T18, H2af-ps2, H2bc4, H3c14, Hdac2, Hk1, Hk2, Hsp90ab1, Hspa5, Hspa9, Hspb2, Hspb8, Hspe1,
Itm2a, Kdm6a, Kpna1, Kpna3, Lamp1, Ldb3, Ldha, Dld, Lims1, Lmo7, LOC674800, Lpin1, Map1lc3a, Mapk12, Marchf6, Mbnl1, Mdh2, Mef2c, Mgp, Mgst3, Mknk2, Mlf1, Mpc2, Pfn2, Mrpl12,
Mrpl35, Mrpl51, Mrps34, Mt1, Mt2, Mtdh, Mup7, Mybph, Myh1, Myh4, Myl1, Myl12a, Mylpf, Myom1, Myoz1, Ndrg2, Ndufa11, Ndufa13, Ndufa2, Ndufa5, Ndufa6, Ndufa9, Ndufb11, Ndufb3, Ndufb5,
Ndufb8, Ndufb9, Ndufs2, Ndufv2, Nkiras1, Nrap, Ociad1, Pcbp2, Pde4dip, Pdha1, Pdhb, Pdk4, Pdlim3, Pfkfb1, Pgk1, Phlda3, Pisd, Pla2g12a, Plin4, Plpp1, Pnpla2, Pomp, Ppp1cb, Pptc7, Prdx3,
Prdx6, Prnp, Prpf19, Psma3, Psma4, Psma7, Psmb1, Psmb6, Psmb7, Psmc1, Psmc2, Psmc6, Psmd1, Psmd11, Psmd12, Psmd14, Psmd4, Psmd6, Psmd8, Psme4, Ptp4a3, Pygm, Rab12, Rab7, Rbm38,
Rcan1, Retreg1, Rgcc, Rnf10, Rnh1, Rpl22l1, Rpl34, Rpl37, Rps10, Rps15a, Rps24, Rps27rt, Rps28, Rps6, Rps7, Ryr1, Samm50, Schip1, Sdhaf1, Sdhb, Sdhd, Sec61g, Selenot, Serpinb6a, Sgcg,
Skp1, Mup1, Slc25a4, Slc2a4, Slc38a5, Snrpd3, Sqstm1, Stmp1, Suclg1, Sun2, Tango2, Tbc1d1, Timm17a, Timm23, Tnnt3, Tnxb, Trp53inp2, Tubb3, Tubb6, Twf2, Txn1, Ubac1, Ube2g1, Ubl3, Ubxn4,
Uck2, Ugp2, Uqcc2, Uqcrb, Uqcrc2, Uqcrh, Uqcrq, Vcl, Vcp, Vmp1, Xirp1, Xist, Ywhag
